Organism: Homo sapiens
Source: Enrichr library LINCS L1000 Chem Pert
Set type: genes differentially expressed after treatment with a drug or compound
Resource: https://clue.io/

Up-regulated or higher (34):
DICER1, METTL4, CAPRIN1, NOC2L, STAT5B, CASKIN2, CDHR1, SKIC2, SOX11, LOC100170939, MYLK, ALDOB, ERLIN1, AASS, BCR, AKT1, PTK2B, LYRM1, CACNA1I, EP300, BTN3A3, CEP97, CANT1, SYNGR3, ERGIC3,
ATAD2, CD81, HCG4B, KCND3, ADCY2, ANKRD12, POLD4, CLN3, RPAP1

Down-regulated or lower (6):
YRDC, DUSP7, AKR1B1, BCAT1, C1QA, IRF5

Set: CPC008 VCAP 24H-ncgc00242340-01-10.0
